# Trovafloxacin-600 mg/kg in CMC-Rat-Liver-1d

Organism: Rattus norvegicus
Source: Enrichr library DrugMatrix
Set type: genes differentially expressed in rat or human cells and tissues after a compound
Resource: https://ntp.niehs.nih.gov/drugmatrix/

Up-regulated or higher (299):
Cdv3l1, Chpt1, Hadh, Tmem176a, Gabarap, Rraga, Sult1a1, Tcp1, Atp5mc2, Apoa1, Snw1, Glyatl2, Igfbp2, Rbm8a, Cox5a, Glul, Ctss, Psmc2, As3mt, Faap24, Serping1, Klf6, Acox2, Rps3a, Hacl1,
Eif4g2, Gck, Hmga2, Phlda3, Mrfap1, Mrps7, Ppp2ca, Pyroxd2, Psma5, Psmd3, Snx3, Fmo1, Zfp36l1, Spcs3, Slc25a20, Grhpr, Immt, Tfg, Nlgn2, Agt, Tsku, Acaa2, Pcbp1, Cideb, RGD1561181,
Nfe2l2, Stard10, Ehhadh, Fabp7, Ndel1, Anpep, Ppp1r3c, Usp14, Degs1, Ywhag, Esd, Rps15, Urah, Rps6, Hadhb, Jun, Rpl6, Ifrd1, Bag3, Acaa1b, Serpina3n, Nherf1, Psmb3, Btg2, Nr0b2,
Gne, Rcl1, Rnase4, Psmd6, Vmp1, Mrpl18, Psmd13, UGT1A6, Mtarc2, Lcat, Ppp2r1b, Pecr, Npm1, Klf9, Eif4a1, Hspb8, Aig1, Pah, Pts, Gadd45a, Stbd1, Sts, Lypla2, Eef1b2, Fetub,
Polr2i, Dsp, Creld2, Tat, Cldn3, Acox1, C4bpb, Haao, Adamts1, Dhrs1, Use1, Vnn1, Apoe, Kctd6, Enc1, Larp7, Chordc1, Furin, Gucy1b2, Tmed9, Zfp36, Bzw1, Septin9, Rdh16, Ssr2,
Alb, Pck1, Vdac2, G6pc1, Ldha, G0s2, Cyp1a2, Atp1b1, Cfl1, Psmg1, Cebpa, Enpp2, Gclc, Syf2, Nedd4, Napa, Ephx2, Psmd4, Gnmt, Cyp3a18, Herpud1, Pttg1ip, Lgals8, Atp5mc3, Cd14,
Psmc1, Akr7a3, Ubqln1, Rack1, Rpl10, Inhbe, Ola1, Nr1h4, Ccdc47, Sert1, Fcgrt, Eif5, Eif3g, Gstm1, Shfl, Itih3, Tpt1, Acta2, Slc25a25, Gjb1, Sf3b2, Tnfsf12, Vdac3, Decr1, F5,
Sephs2, Sgta, Ier2, Dynll1, Tmed10, Nploc4, Pnrc1, Pnpla2, Fos, C1qb, Psmc4, Hspe1, Prodh2, Apcs, Mrps5, Mbd3, Cdh1, Btf3, Sar1b, Hsd17b2, Prelid1, Tubb4b, Guk1, Stip1, Cct2,
Sptbn1, Uso1, Cisd1, Smpd1, Wdr83os, Tcea3, Rps8, Pole4, Plk2, Scarb1, Cyp8b1, Mrps18b, Qprt, Psmc5, Lrpprc, Tomm22, Pgam1, Hspa5, Gys2, Cisd3, Manf, Cpb2, Hspa8, Pacc1, Insig2,
Ahcy, Eci3, Atp6v1a, Ap2m1, Cyb5a, LOC302085, Psmd11, Tardbp, Slc10a1, Tm4sf4, Ergic1, Ugdh, Abcf1, Ptpn21, Gstt3, Abhd2, Tgif1, Icam1, Alad, Slc27a2, Rhoa, Ak2, Crot, Pdia4, Cycs,
Gsap, Stmp1, Arf4, Nit1, Adi1, Atf3, Slc2a2, Id2, Mpst, Fahd1, Adtrp, Clu, Akr1a1, Anp32e, Hsd3b7, Wbp2, Tgm2, Akr1d1, Cltc, Slc38a4, Slpi, LOC679725, Slc25a3, Serpind1, Apoa5,
Chac1, C1qbp, Depp1, Slc38a2, Psma1, Cyp2e1, Bpnt1, Ca3, Tacr1, Tfrc, LOC120102456, Gc, Prdx1, Cyp3a23-3a1, Ang, Tmem14c, Ncln, Retsat, Ndufa3, Nudt7, Azgp1, Srm, Rad23b, Ndufb10

Down-regulated or lower (301):
Aadac, Abat, Abca8a, Abcb11, Acad8, Acadm, Acadvl, Acly, Acp6, Acsl1, Acss2, Adh1c, Adhfe1, Adipor2, Adora3, Auh, Aifm1, Akr1c14, Alcam, Aldh6a1, Ankrd13c, Apoa2, Apoc1, Arap1, Asgr1,
Asgr2, Atp5f1a, Atp5f1c, Atp5f1d, Atp5mc1, Atp5pb, Atp5po, Avpr1a, Baat, Bckdhb, Bkgd, Bsg, C2, C3, C4bpa, C9, Calm2, Canx, Capn15, Carhsp1, Cavin3, Cbr4, Ccl6, Cd302, Cd74,
Cdc50a, Cdo1, Ces1e, CES5, Chmp5, Clk4, Clpx, Cmbl, Cmpk1, Col4a1, Comt, Cops6, Cops9, Cox7b, Cp, Cpq, Csad, Csrp1, Cth, Ctsc, Ctsf, Cul3, Cxcl12, Cyp2c11, Cyp2c6,
Cyp2f4, Cyp51, Cyp7a1, Ddc, Dhtkd1, Dio1, Dmgdh, Dnajc15, Dpyd, Dpys, Dram2, Ebp, Ebpl, Echdc1, Echdc2, Egfr, Enpep, Enpp1, Enpp3, Ephx1, Erlin1, Ethe1, Fabp1, Fads1, Fads2,
Fahd2a, Fasn, Fcna, Fgb, Fndc3a, Gamt, Gbe1, Gckr, Gda, Gdi2, Glod5, Gls2, Grpel1, Gsta2, Gsta3, Hao2, Hexa, Hibadh, Hnrnpm, Hp, Hsd17b6, HSD3B, Ibsp, Igfbp3, Itih4,
Ivd, Kansl1l, Kcna2, Kcne2, Khk, Pnp, Klkb1, Lamtor2, Ldhd, Lhpp, Lipc, Lmbrd1, Lrp1, Lrpap1, Ltbp4, Lypla1, Maob, Map2k5, Marchf6, Mbl1, Mcee, Me1, Mgat4b, Mgst1, Mif,
Mmp2, Mogs, Mpc1, Mpnd, Mrpl16, Mrpl28, Mrpl32, Mrpl41, Mrpl9, Mrps23, Mrps33, Mtarc1, Mxd4, Naxd, Ndfip1, Ndufb11, Ndufb5, Ndufb8, Ndufv2, Nit2, Nme2, Nnt, Npc2, Nptxr, Nrep,
Nsdhl, Nt5e, Nupr1, Oaf, Orm1, Osgin1, Otc, P4hb, Papss2, Park7, Pbld1, Pcca, Pccb, Pdia3, Pdk1, Pemt, Perp, Pfdn1, Pfdn5, Pfkfb1, Pgap6, Pgk1, Pgrmc1, Pgrmc2, Phpt1,
Pigr, Pklr, Plpp3, Pmvk, Pon2, Pop5, Ppa1, Prdx2, Prdx4, Prl3a1, Psmb10, Psmb9, Psme1, Psme2, Pxmp2, Rab38, Rarres2, Rbbp7, Rbp1, Rcbtb2, Rdh11, Rdh7, RGD1309362, RGD1564906, RGD1565157,
Rida, Rnaset2, Rnf128, Rnf5, Rnls, Rpl10a, Rpl32, Rpl39, Rps10, Rps17, Rps19, Samm50, Sc5d, Scp2, Sdcbp, Sdf4, Sdhb, Selenof, Selenop, Selenow, Serpina10, Serpina3c, Serpina3m, Slc19a2, Slc22a1,
Slc22a18, Slc37a4, Slc38a3, Slc39a8, Slc46a1, Smim14, Son, Sparc, Srd5a1, St3gal6, Stac3, Stmn1, Stt3b, Sub1, SULT1C1, Sult1e1, Taldo1, Tbca, Tbce, Tgoln2, Timm10, Tm9sf2, Tmbim6, Tmed2, Tmed7,
Tmem134, Tmem135, Tmem205, Tmem218, Tmem256, Tmem53, Tnfrsf9, Tram1, Trap1, Tst, Txn1, Txndc15, Ube2l6, Ugp2, Ugt2b15, Upb1, Uqcrc2, Vegfa, Vkorc1, Vps51, Vtn, Washc3, Wbp1l, Yipf1, Zfand6,
Znrf1
